Il-27 Prdm1 Maf Scrna-Seq GSE158967 1
Mus musculus, Enrichr library RNAseq Automatic GEO Signatures Mouse

Study: GSE158967
Set type: genes differentially expressed between conditions of a GEO RNA-seq study

Up-regulated or higher (250):
1110065P20Rik, 2610524H06Rik, 9330161L09Rik, Acot7, Adh4, Adora2a, Angptl2, Ap3s1, Aplp1, Astl, Atp6v0d2, Batf, Bcl2l15, Bhlhe40, Bsn, Btbd17, C1qtnf7, C3, Cacna1s, Capn11, Cbarp, Cc2d2a, Ccl17, Ccl22, Ccl25,
Ccn4, Ccny, Ccr6, Cct6b, Cd200, Cd80, Cd82, Cdk2ap2, Cdk6, Ceacam15, Cep43, Cfap36, Clec2g, Coq3, Coq8a, Cox17, Cpeb1, Creb3l2, Cxcl9, Cxcr5, Decr1, Dhrs3, Dipk1c, Dpy19l3, Dtx3,
Dusp14, Dusp4, E130308A19Rik, Ece1, Echdc1, Eea1, Epdr1, Ephx1, Fam162a, Fgf18, Fscn1, Gabarapl1, Gadd45b, Galk1, Rgs16, Gem, Glb1, GM10172, Gm11110, Gm14137, Gm17951, Gm18537, GM28048, Gm31306, Gm44571,
Gpm6b, Gpx7, Grhl1, Gstt3, Gtpbp10, Gypc, H1f0, H1f10, H2-Q5, H2-Q6, Haghl, Hif1a, Hopx, Ica1l, Ift57, Ighg3, Il21, Il23r, Il2rb, Il4i1, Impact, Ipmk, Itga4, Itgad, Itgav,
Itgb8, Itpr1, Jarid2, Kif5c, Klf8, Klrc2, Klri2, Krt83, Ldlrad4, Lgals7, Lif, Lpxn, Lrmda, Lrrc41, Lrrc7, Lta, Lypd8l, Matk, Mcm6, Metap2, Mgat5, Mif, Mmp10, Pfn2, Mrap,
Mrpl34, Mrps6, Msc, Nab2, Ndrg1, Ndufaf6, Nf1, Nfil3, Nfkb1, Ninj1, Nmrk1, Nr4a2, Nrn1, Ntf5, Oaf, Odc1, Olig3, Id3, P2rx7, Pafah1b3, Pcsk1, Pdcd1, Pdcd1lg2, Pdf, Pebp1,
Pgam1, Pgk1, Phactr2, Phlpp1, Pim3, Plgrkt, Plscr1, Pmaip1, Popdc2, Ppie, Prdm1, Prdx1, Prelid2, Prm2, Prss2, Psg16, Psmg1, Ptger2, Ptpn13, Ptprs, Pxmp2, Rab11fip1, Rabgap1l, Rad51b, Raf1,
Rai2, Rapgef5, Rel, Ric1, Rilpl2, Rnaset2a, Rora, Rpl15-ps2, S100a11, Sdf4, Sla, Serf1, Serpina3g, Sesn3, Sestd1, Sh2d1a, Sh2d5, Sh3gl3, Sigirr, Slamf6, Slc22a15, Slc25a19, Slc2a6, Slc52a2, Slc5a3,
Smap1, Smco4, Smpdl3a, Sms, Snrnp25, Spock2, St6galnac3, Stat4, Stat5a, Stim2, Stx11, Supt16, Synpo, Tbc1d4, Tchp, Tg, Thtpa, Tiam1, Timp2, Tmem121b, Tnfrsf9, Tnfsf11, Tnfsf8, Tnnt2, Tnp2,
Tox, Tox2, Tpi1, Traf1, Trappc3, Trhr, Trnp1, Trp53inp1, Trps1, Tspan2, Tspan3, Ttc39c, Txnrd2, Ubac2, Unc119, Utf1, Vdac1, Wnt10b, Yif1b, Zap70, Zbtb32, Zc3h12d, Zdhhc2, Zfand3, Zfp703

Down-regulated or lower (250):
Areg, H4c11, Wdr81, Txnip, Ranbp6, Pgf, Tmem184a, Pgs1, Mmp13, Albfm1, Ccr9, Tuba1a, Cacnb4, Cd55, Tedc1, Fasl, Sack1h, Orc1, Glrx, Mmut, Eeig1, Sell, Apobr, Ccl4, Arl4c,
Hhip, Cxcl2, Trav16, F2rl2, Cdh17, Myo6, Gsdmc4, Zfand2a, Grik2, Gzmb, Flt3l, Mgat4c, Klrg1, Cep152, Selenot, Il2ra, Ccr5, Rlim, Ube2d1, Agpat4, Gna15, Ptprh, Il5, Id2, Atp1b1,
Cd244a, Gbp4, Sp4, Isg20, Ptgr1, Slc16a5, Dbndd2, Rbms1, Ap3m2, Mep1a, Vim, Mxd1, Zmynd11, Spink1, H2bc4, Slc35a1, Pbk, Ggt1, Gpa33, Arid3b, 3110021N24RIK, St3gal4, Slc51b, Dpep1, Arl5a,
Guca2a, Rnf146, Mcl1, Gng12, Myh14, Ctsl, Atp8a1, Neb, Ppp1r18, Cd226, Me1, Daw1, Tmem150a, Tgfbr3l, Apol10a, F2r, Itgb3, H4c18, Tmem71, Ifit1bl1, Cdh1, Ctla2a, Ccl2, Igfbp4, Ampd1,
Tcim, Itgax, Tmem208, Anxa6, Klf6, Pik3ip1, Nrros, Slc25a23, Sh3gl1, Sh3bp5, Sfn, Trim45, Ugcg, Daam1, Fam217b, Cyp2c65, Mal2, Nceh1, G430095P16Rik, Gm14239, Npc2, Ly6c1, Atg4c, Klhdc1, Ifngr1,
Drosha, Socs2, Dym, Cap2, Rasgrp1, Heyl, Fam53b, Ly6g, H1f2, Mitd1, Trav5-4, Igsf23, Gm16580, Traj18, Pigw, Gpr55, 9930111J21Rik1, Gzmm, Ccnd3, Tgfbr3, Rasgrp2, Ecm1, Magi1, Gvin4, Idi1,
Akr1c12, Prxl2a, Tymp, Gprasp3, Bcl2, Bach2, Cyp2c55, Rnf186, Spats2l, Samd9l, Gm8355, Me2, Cxcl1, Pcdh1, Gramd1a, Hmga1, Ppm1l, Pde3b, HIST1H2AP, Gm9920, Gm11346, Gzmc, Misp, Vil1, Ephx4,
Reg3b, Il10, Coxfa4l3, Muc17, Ccr2, Sptssb, Ifi206, Rad54b, Akr1c13, Gm6654, Lypd6b, Phgr1, Cxcr6, 1500009L16Rik, Gm14021, Gpr15lg, Fzd9, Pdzd9, Sectm1b, Dusp5, Mapk13, Kbtbd2, Mapk8ip2, Gm28053, Acoxl,
Wdr35, Sprr2a2, Rab4a, Bfsp2, Spint1, Tnf, Lamtor3l, Ceacam1, Slc30a10, Il17re, Tspan10, Pik3cd, Tubb2a, Cdk5rap1, Zfp619, 9430038I01Rik, Zmynd15, Npl, Gpr34, Klf2, Lypd8, Gm16459, Sp6, Tmem64, Erdr1x,
Ccl20, Gchfr, Crip1, Frmd5, Ifit1, Noxred1, Nr1d1, Elavl4, Ier3, Naip2, Ly6g5b, Tsc22d3, Slfn1, Cidec, Syce1, Stt3b, Bmpr1a, Sprr1a, 2200002D01Rik, Rgs1, Pdlim4, Tiparp, Selplg, Cnn3, Dnajb1
